Organism: Homo sapiens
Source: Harmonizome dataset CMAP Signatures of Differentially Expressed Genes for Small Molecules
Set type: small molecule perturbation
Association: gene-small molecule associations by differential expression of gene following small molecule perturbation
Measurement: gene expression by microarray

Increased expression (99):
- SERPINA5 (serpin family A member 5)
- RPS4Y1 (ribosomal protein S4 Y-linked 1)
- SYN2 (synapsin II)
- PCDHB3 (protocadherin beta 3)
- ACVR1B (activin A receptor type 1B)
- IRS2 (insulin receptor substrate 2)
- PLPP3 (phospholipid phosphatase 3)
- FSCN3 (fascin actin-bundling protein 3)
- STYK1 (STY kinase 1)
- LUZP4 (leucine zipper protein 4)
- RAC2 (Rac family small GTPase 2)
- MED27 (mediator complex subunit 27)
- SPAG8 (sperm associated antigen 8)
- RPL10L (ribosomal protein L10 like)
- CPA4 (carboxypeptidase A4)
- HECW1 (HECT, C2 and WW domain containing E3 ubiquitin protein ligase 1)
- PHC1 (polyhomeotic homolog 1)
- ITGB3 (integrin subunit beta 3)
- CFAP410 (cilia and flagella associated protein 410)
- USP46 (ubiquitin specific peptidase 46)
- ELOVL2 (ELOVL fatty acid elongase 2)
- FKBP10 (FKBP prolyl isomerase 10)
- ADGRL1 (adhesion G protein-coupled receptor L1)
- PRKCH (protein kinase C eta)
- CYB561 (cytochrome b561)
- SLC25A16 (solute carrier family 25 member 16)
- TMEM63A (transmembrane protein 63A)
- LRP6 (LDL receptor related protein 6)
- ACRV1 (acrosomal vesicle protein 1)
- R3HDM1 (R3H domain containing 1)
- PSG9 (pregnancy specific beta-1-glycoprotein 9)
- DPP4 (dipeptidyl peptidase 4)
- POU5F1B (POU class 5 homeobox 1B)
- PTPN12 (protein tyrosine phosphatase non-receptor type 12)
- ZNF747 (zinc finger protein 747)
- LATS1 (large tumor suppressor kinase 1)
- TGFB2 (transforming growth factor beta 2)
- VCAN (versican)
- CST6 (cystatin E/M)
- KCNK12 (potassium two pore domain channel subfamily K member 12)
- CNKSR2 (connector enhancer of kinase suppressor of Ras 2)
- CUL7 (cullin 7)
- FETUB (fetuin B)
- THRB (thyroid hormone receptor beta)
- ZFP36L2 (ZFP36 like 2 zinc finger CCCH-type)
- VPS13A (vacuolar protein sorting 13 homolog A)
- FOXF1 (forkhead box F1)
- PTCH2 (patched 2)
- NRSN2 (neurensin 2)
- DNAJC4 (DnaJ heat shock protein family (Hsp40) member C4)
- ICA1 (islet cell autoantigen 1)
- COL4A3 (collagen type IV alpha 3 chain)
- SFTPB (surfactant protein B)
- GLT8D2 (glycosyltransferase 8 domain containing 2)
- TFAP4 (transcription factor AP-4)
- ZNF516 (zinc finger protein 516)
- BTG3 (BTG anti-proliferation factor 3)
- STRN3 (striatin 3)
- ICAM1 (intercellular adhesion molecule 1)
- MDM4 (MDM4 regulator of p53)
- C1QB (complement C1q B chain)
- MAPK8 (mitogen-activated protein kinase 8)
- PLSCR2 (phospholipid scramblase 2)
- UTP25 (UTP25 small subunit processome component)
- HOXA2 (homeobox A2)
- PON1 (paraoxonase 1)
- GNAT2 (G protein subunit alpha transducin 2)
- MSR1 (macrophage scavenger receptor 1)
- CNOT4 (CCR4-NOT transcription complex subunit 4)
- IQSEC2 (IQ motif and Sec7 domain ArfGEF 2)
- CCDC71 (coiled-coil domain containing 71)
- ZYX (zyxin)
- NFKB2 (nuclear factor kappa B subunit 2)
- CD53 (CD53 molecule)
- CBFA2T2 (CBFA2/RUNX1 partner transcriptional co-repressor 2)
- MMP7 (matrix metallopeptidase 7)
- EDNRA (endothelin receptor type A)
- CD300C (CD300c molecule)
- SELP (selectin P)
- ENTPD1 (ectonucleoside triphosphate diphosphohydrolase 1)
- REC8 (REC8 meiotic cohesin complex component)
- VAMP2 (vesicle associated membrane protein 2)
- PKNOX2 (PBX/knotted 1 homeobox 2)
- FN1 (fibronectin 1)
- DOK1 (docking protein 1)
- SPG21 (SPG21 abhydrolase domain containing, maspardin)
- ATG16L1 (autophagy related 16 like 1)
- SYT11 (synaptotagmin 11)
- LBX1 (ladybird homeobox 1)
- NFKBIB (NFKB inhibitor beta)
- MFAP2 (microfibril associated protein 2)
- CYP2W1 (cytochrome P450 family 2 subfamily W member 1)
- B3GNT3 (UDP-GlcNAc:betaGal beta-1,3-N-acetylglucosaminyltransferase 3)
- GRIP2 (glutamate receptor interacting protein 2)
- MTSS2 (MTSS I-BAR domain containing 2)
- NRN1 (neuritin 1)
- ERC2-IT1 (ERC2 intronic transcript 1)
- APOE (apolipoprotein E)
- GGT1 (gamma-glutamyltransferase 1)

Decreased expression (100):
- CLUHP3 (CLUH pseudogene 3)
- CLDN9 (claudin 9)
- SRPX (sushi repeat containing protein X-linked)
- ACADSB (acyl-CoA dehydrogenase short/branched chain)
- PTK6 (protein tyrosine kinase 6)
- EPN3 (epsin 3)
- STAG3 (STAG3 cohesin complex component)
- IFT70A (intraflagellar transport 70A)
- C8ORF60
- TNFSF9 (TNF superfamily member 9)
- SLC25A21 (solute carrier family 25 member 21)
- H2AC16 (H2A clustered histone 16)
- LRP2 (LDL receptor related protein 2)
- PLA2G3 (phospholipase A2 group III)
- ACAD10 (acyl-CoA dehydrogenase family member 10)
- RAPGEFL1 (Rap guanine nucleotide exchange factor like 1)
- SGTA (small glutamine rich tetratricopeptide repeat co-chaperone alpha)
- LMO2 (LIM domain only 2)
- PYCR3 (pyrroline-5-carboxylate reductase 3)
- PRRG4 (proline rich and Gla domain 4)
- PLEKHA6 (pleckstrin homology domain containing A6)
- XAB2 (XPA binding protein 2)
- NHEJ1 (non-homologous end joining factor 1)
- TSPAN1 (tetraspanin 1)
- MFSD11 (major facilitator superfamily domain containing 11)
- AXIN1 (axin 1)
- CRADD (CARD and death domain containing adaptor protein)
- ST3GAL5 (ST3 beta-galactoside alpha-2,3-sialyltransferase 5)
- NR1H3 (nuclear receptor subfamily 1 group H member 3)
- SUSD4 (sushi domain containing 4)
- ZNF446 (zinc finger protein 446)
- TUBA3D (tubulin alpha 3d)
- EXOC5 (exocyst complex component 5)
- INTS11 (integrator complex subunit 11)
- RECQL4 (RecQ like helicase 4)
- NPIPB15 (nuclear pore complex interacting protein family member B15)
- TINF2 (TERF1 interacting nuclear factor 2)
- MPP3 (MAGUK p55 scaffold protein 3)
- INCENP (inner centromere protein)
- SCAMP3 (secretory carrier membrane protein 3)
- LSR (lipolysis stimulated lipoprotein receptor)
- F2R (coagulation factor II thrombin receptor)
- MAP3K2 (mitogen-activated protein kinase kinase kinase 2)
- SLC16A10 (solute carrier family 16 member 10)
- DNAJC28 (DnaJ heat shock protein family (Hsp40) member C28)
- CDK20 (cyclin dependent kinase 20)
- CHKB (choline kinase beta)
- ZDHHC18 (zDHHC palmitoyltransferase 18)
- PISD (phosphatidylserine decarboxylase)
- ASCC2 (activating signal cointegrator 1 complex subunit 2)
- TUT1 (terminal uridylyl transferase 1, U6 snRNA-specific)
- PDK1 (pyruvate dehydrogenase kinase 1)
- EFNA3 (ephrin A3)
- ASTN2 (astrotactin 2)
- CBX4 (chromobox 4)
- NLRX1 (NLR family member X1)
- PLEKHM2 (pleckstrin homology and RUN domain containing M2)
- LCP1 (lymphocyte cytosolic protein 1)
- PECR (peroxisomal trans-2-enoyl-CoA reductase)
- TUBA3C (tubulin alpha 3c)
- SCMH1 (Scm polycomb group protein homolog 1)
- EPPK1 (epiplakin 1)
- TSPAN15 (tetraspanin 15)
- GABPA (GA binding protein transcription factor subunit alpha)
- DNAJC3 (DnaJ heat shock protein family (Hsp40) member C3)
- H1-3 (H1.3 linker histone, cluster member)
- FAM110B (family with sequence similarity 110 member B)
- CAPN5 (calpain 5)
- C10orf95 (chromosome 10 open reading frame 95)
- RFTN1 (raftlin, lipid raft linker 1)
- FUZ (fuzzy planar cell polarity protein)
- NDRG1 (N-myc downstream regulated 1)
- PAFAH1B2 (platelet activating factor acetylhydrolase 1b catalytic subunit 2)
- SPIDR (scaffold protein involved in DNA repair)
- HELZ (helicase with zinc finger)
- MANBA (mannosidase beta)
- HPS6 (HPS6 biogenesis of lysosomal organelles complex 2 subunit 3)
- AHDC1 (AT-hook DNA binding motif containing 1)
- ZNF205 (zinc finger protein 205)
- ZDHHC24 (zDHHC palmitoyltransferase 24)
- DRC8 (dynein regulatory complex subunit 8)
- ZNF767P (zinc finger family member 767, pseudogene)
- BCL9 (BCL9 transcription coactivator)
- GTF2A1 (general transcription factor IIA subunit 1)
- ARID4A (AT-rich interaction domain 4A)
- CNR2 (cannabinoid receptor 2)
- CDON (cell adhesion associated, oncogene regulated)
- PILRB (paired immunoglobin like type 2 receptor beta)
- BIRC7 (baculoviral IAP repeat containing 7)
- SLC44A1 (solute carrier family 44 member 1)
- PCDHA9 (protocadherin alpha 9)
- NEAT1 (nuclear paraspeckle assembly transcript 1)
- MAMLD1 (mastermind like domain containing 1)
- GNG4 (G protein subunit gamma 4)
- ZNF408 (zinc finger protein 408)
- ROM1 (retinal outer segment membrane protein 1)
- OR7E47P (olfactory receptor family 7 subfamily E member 47 pseudogene)
- TSC1 (TSC complex subunit 1)
- ETNK2 (ethanolamine kinase 2)
- SLC12A9 (solute carrier family 12 member 9)

Gene list: hyoscyamine-5524
